Organism: Mus musculus
Source: Enrichr library RNAseq Automatic GEO Signatures Mouse
Set type: genes differentially expressed between conditions of a GEO RNA-seq study

Up-regulated or higher (250):
3830403N18Rik, 4933427I04Rik, 5031439G07Rik, 6820431F20Rik, Abcg1, AC149090.1, Acsl1, Adgre5, Afg3l1, Ahcyl2, AIM1, Akr1b1, Amfr, Ank1, Ano1, Anxa4, Ap1s1, Aplp2, Arhgef10l, Arl2bp, Arsi, Ash2l, Asns, Ass1, Atp11a,
Atp13a1, Atp1a1, Atp1a3, Atp6v0a1, Atp6v1b2, Bahd1, Bcat1, Bcat2, Bcl2l11, Bcor, Bhlhe40, C3, Cadm4, Capn5, Ccnd2, Cd209c, Cd9, Cdca3, Cdh13, Cdt1, Chmp3, Ckap2, Clcn3, Clptm1, Cmas,
Cmip, Cnot1, Colgalt1, Crbn, Crip1, Crmp1, Ctsd, Ctsz, Cyb5b, Cyp26b1, Dclk2, Ddr1, Ddx19a, Ddx19b, Ddx39a, Dennd5b, Dnaja2, Dnmt3a, Dock9, Dusp9, Dynll2, E2f2, E2f8, Efnb1, Eml2,
Epn2, Eps8l2, Esx1, Ets2, Ezh2, Ezr, Farsa, Fgfr1op2, Fkbp4, Fkbp8, Fnta, Foxm1, Fth1, Fxyd5, Gab1, Gapdh, Gas7, Gatm, Glul, Gm773, Gng12, Got2, Gpd1l, Gpr108, Gtf2h1,
Gsr, Hmgb3, Hmgn5, Hmox1, Ier3, Ifi30, Igfbp4, Il6ra, Impdh1, Ints4, Ipo8, Ist1, Jund, Kat2b, Kcnn4, Kctd20, Kdm5a, Klhdc10, Klhdc7a, Kmt2c, Kras, Krt8, Lama5, Lcn2, Ldha,
Lemd2, Lgals7, Lsm4, Luc7l2, M6pr, Mad2l1, Magea13, Mcm5, Megf8, Mia2, Mkln1, Mllt6, Mt2, Ncapd2, Ncoa1, Nemf, Nfatc3, Niban2, Nin, Nob1, Nomo1, Nop2, Notch1, Npepl1, Nr1d1,
Nr1d2, Nr5a1, Nup205, Nxf3, Odc1, Or2y7, Padi4, Pax6, Pde2a, Piwil2, Pja1, Pkp3, Plxnd1, Polr1a, Pon2, Psat1, Ptbp3, Ptcd3, Rab8a, Rabac1, Rabl6, Raf1, Ralgapa1, Rassf3, Rbm28,
Retreg1, Rfwd3, Rhbdf2, Rhob, Rhou, Ripor1, Rmnd5a, Rnaseh2a, Rpl13, Rpl18, Rpl18a, Rpl32, Rps16, Rps19, Rps6ka3, Rundc3a, Rybp, S100a6, Sack1g, Sapcd2, Sat1, Sdc4, Septin10, Serbp1, Serpine1,
Slc23a2, Slc25a15, Slc3a2, Slc48a1, Slc6a6, Slc7a5, Slc7a6, Sos2, Spry3, Stk38l, Stk40, Strbp, Syngr2, Sypl1, Tacc1, Tap2, Tax1bp1, Tead4, Tgfb1, Tgm2, Tgoln1, Tinagl1, Tkt, Tmem168, Tmem51,
Tnfrsf1a, Tnpo2, Tnpo3, Tnxb, Tpd52, Uba52, Ubxn8, Uevld, Usf2, Usp10, Uvrag, Vgf, Vps36, Vsir, Wfdc2, Wnt7b, Wwc1, Xrn2, Ywhag, Ywhaq, Zdhhc2, Zfp568, Zfp703, Zfp704, Zfp979

Down-regulated or lower (250):
Acap2, Actg1, Actr1b, Actr3, Adcy6, Adgra2, Ank, Ankrd28, Ankrd50, Antxr2, Anxa1, Anxa5, Aqp1, Arhgdib, Arhgef40, Arl4c, Arl6ip1, Asap1, Asph, Azin1, Bgn, Ca12, Camk2d, Cav1, Cavin2,
Cavin3, Cbx6, Ccn1, Cd248, Cd34, Cd44, Cd47, Cd81, Cep170, Ckap4, Cnn2, Cnn3, Col1a1, Col1a2, Col3a1, Col5a2, Col6a2, Col6a3, Col8a1, Crabp2, Csf1, Csrp1, Csrp2, Ctsa, Ctxnd1,
Cx3cl1, Cxcl1, Cyth3, Dab2, Dcbld2, Ddr2, Deptor, Desi2, Dlk1, Dnm1, Dock1, Dock4, Dusp6, Ecm1, Eid1, Eml1, Emp1, Emp2, Enah, Epb41l2, Eps8, Errfi1, Ext1, Fam107b, Farp1,
Fblim1, Fbn1, Fgfr1, Fhl3, Filip1l, Flna, Flnb, Flrt2, Fn1, Fstl1, Gja1, Grem1, Gsto1, H1f0, Hmga1, Hmga2, Hmgcs1, Hmgn1, Hmgn2, Hopx, Hoxa10, Hspa5, Hspd1, Ifngr2, Igf2bp2,
Igf2r, Il1r1, Itga5, Itgb5, Jun, Kctd10, Kdm6a, Klhl22, Kremen1, Lamb1, Laptm4b, Lbh, Lgals1, LHFP, Lima1, Limd2, Lipa, Lmo7, Loxl3, Lrig1, Lrp1, Lrrc15, Ltbp1, Ltbp2, Ltbp3,
Lxn, Maged1, Map1a, Mbnl1, Mbnl2, Met, Mex3a, Mmp14, Mtap, Mxra8, Myh9, Myl12a, Myo10, Ndrg2, Nedd4, Niban1, Nisch, Npc2, Nr2f2, Nrp2, Ntn1, Nudt4, P4ha2, P4hb, Pakap,
Pam, Parp8, Parvb, Pcbp4, Pclaf, Pdgfra, Pdgfrb, Pdlim4, Phlpp1, Pik3r1, Pla2g4a, Pla2g7, Plat, Plekhh2, Plin2, Pls3, Ppic, Ppp3ca, Prkar2b, Prrx1, Prxl2a, Ptbp2, Ptn, Ptpn14, Rai14,
Ralgds, Rarg, Rbpj, Rcbtb2, Rcn3, Rgl1, Rhoq, Ripk2, Rnd3, Rpn1, Rsbn1, Rtn4, S100a4, Samd4, Scara3, Scarf2, Sdc2, Sec24d, Sema3a, Septin9, Serpinf1, Serpinh1, Sertad4, Sgk1, Spp1,
Sh3kbp1, Sh3pxd2b, Shox2, Sipa1l1, Slc22a23, Slc25a24, Slc30a4, Slc44a1, Soat1, Socs5, Spry2, Sptbn1, Sqle, St3gal1, St3gal6, Stk24, Ston1, Sulf2, Synj2, Tbl1x, Tceal9, Tcf4, Tead1, Thbs1, Thbs3,
Tiam2, Tm4sf1, Tmem119, Tnc, Tnk2, Tpm1, Tpt1, Trib2, Tsc22d1, Ttc3, Ttyh3, Tuba1a, Tulp4, Twist1, Twist2, Vasn, Vcam1, Vcl, Vim, Vwa8, Wdr1, Wipf1, Wls, Wwtr1, Zswim8

Gene set: Non-Cell Autonomous Sphingosine Tp53 GSE136655 1
Study: GSE136655
